Organism: Homo sapiens
Source: Enrichr library LINCS L1000 Chem Pert
Set type: genes differentially expressed after treatment with a drug or compound
Resource: https://clue.io/

Up-regulated or higher (31):
AHCYL2, ARHGAP19, AURKA, BCL7C, BZW2, C2orf72, CACTIN, CBX8, CD33, CD47, CEACAM1, CLCA2, CLEC16A, CLEC4A, FBXO11, GM2A, ICAM3, IL12A, IL13RA1, ITFG2, KRT5, LSM14A, MPC2, NPHP4, NRF1,
ODR4, OGFRL1, P4HA2, PIK3R3, RRP1B, SKP1

Down-regulated or lower (68):
- ADAMTS8 (ADAM metallopeptidase with thrombospondin type 1 motif 8)
- AK2 (adenylate kinase 2)
- APMAP (adipocyte plasma membrane associated protein)
- ATOSB (atos homolog B)
- ATP2B1 (ATPase plasma membrane Ca2+ transporting 1)
- ATP9A (ATPase phospholipid transporting 9A)
- BAHCC1 (BAH domain and coiled-coil containing 1)
- BATF (basic leucine zipper ATF-like transcription factor)
- BLTP1 (bridge-like lipid transfer protein family member 1)
- BMAL1 (basic helix-loop-helix ARNT like 1)
- BNC2 (basonuclin zinc finger protein 2)
- C6orf62 (chromosome 6 open reading frame 62)
- CACNA1I (calcium voltage-gated channel subunit alpha1 I)
- CALM1 (calmodulin 1)
- CCDC40 (coiled-coil domain 40 molecular ruler complex subunit)
- CD163 (CD163 molecule)
- CD81 (CD81 molecule)
- CDC14B (cell division cycle 14B)
- CDK1 (cyclin dependent kinase 1)
- CFAP410 (cilia and flagella associated protein 410)
- CLEC1B (C-type lectin domain family 1 member B)
- CLN3 (CLN3 lysosomal/endosomal transmembrane protein, battenin)
- CLN5 (CLN5 lysosomal BMP synthase)
- CRK (CRK proto-oncogene, adaptor protein)
- DDX19A (DEAD-box helicase 19A)
- DPYD (dihydropyrimidine dehydrogenase)
- DPYSL4 (dihydropyrimidinase like 4)
- DRD1 (dopamine receptor D1)
- DSG2 (desmoglein 2)
- ELN (elastin)
- EPHA3 (EPH receptor A3)
- EPRS1 (glutamyl-prolyl-tRNA synthetase 1)
- ERAP1 (endoplasmic reticulum aminopeptidase 1)
- FGA (fibrinogen alpha chain)
- FRMPD1 (FERM and PDZ domain containing 1)
- GAS2 (growth arrest specific 2)
- GFAP (glial fibrillary acidic protein)
- GM2A (ganglioside GM2 activator)
- HLA-DMA (major histocompatibility complex, class II, DM alpha)
- HLA-DRA (major histocompatibility complex, class II, DR alpha)
- HMGCS1 (3-hydroxy-3-methylglutaryl-CoA synthase 1)
- HOOK1 (hook microtubule tethering protein 1)
- IQSEC3 (IQ motif and Sec7 domain ArfGEF 3)
- KANSL1L (KAT8 regulatory NSL complex subunit 1 like)
- KAZN (kazrin, periplakin interacting protein)
- KCNG1 (potassium voltage-gated channel modifier subfamily G member 1)
- KDSR (3-ketodihydrosphingosine reductase)
- KIF17 (kinesin family member 17)
- KIR3DX1 (killer cell immunoglobulin like receptor, three Ig domains X1 (pseudogene))
- KYAT3 (kynurenine aminotransferase 3)
- LDLR (low density lipoprotein receptor)
- LINC01565 (long independently transcribed non-coding RNA 1565)
- NAXD (NAD(P)HX dehydratase)
- PDPK1 (3-phosphoinositide dependent protein kinase 1)
- PIGV (phosphatidylinositol glycan anchor biosynthesis class V)
- PLSCR1 (phospholipid scramblase 1)
- POP4 (POP4 ribonuclease P/MRP subunit)
- RASGRP2 (RAS guanyl releasing protein 2)
- RPL39L (ribosomal protein L39 like)
- SHTN1 (shootin 1)
- SPAG1 (sperm associated antigen 1)
- STAT5B (signal transducer and activator of transcription 5B)
- TGFB1 (transforming growth factor beta 1)
- TMEM230 (transmembrane protein 230)
- TRIO (trio Rho guanine nucleotide exchange factor)
- UBE3B (ubiquitin protein ligase E3B)
- USP14 (ubiquitin specific peptidase 14)
- ZDHHC6 (zDHHC palmitoyltransferase 6)

Set: CPC014 PHH 24H-BRD-K83972459-10.0
